CPC014 HCC515 6H-BRD-U31801276-10.0
Homo sapiens, Enrichr library LINCS L1000 Chem Pert

Set type: genes differentially expressed after treatment with a drug or compound
Resource: https://clue.io/

Up-regulated or higher (38):
BATF GNB5 MLLT11 SCARB1 CLEC16A C2CD5 AHR LMX1B ZNF814 ATF7IP CDH3 CROCC DOCK6 ERLIN1 GNG11 CACYBP DHDDS IL13RA1 C11ORF48 ABHD4 CIZ1 PRB1 PPP2R3C CHRDL1 ASS1
INF2 LDB3 AFF1 DSG2 ING1 EP400 CASP1 TRIM13 PSMC6 HSD17B11 GRWD1 CLTA CA3

Down-regulated or lower (44):
ADD3, ALDH3B1, AP3S2, ARIH2, ATP6V1C1, AURKA, BMAL1, BSPRY, CACNB1, CALCRL, CCL22, CDK19, CLINT1, COLGALT2, CTAG2, DCAF11, DGCR6L, DICER1, ETF1, FOXD2, IFNA2, IL22RA1, IMPDH1, INPP5B, IPO9,
IQCH, IQSEC3, IREB2, KCND3, KRT31, LHCGR, MELK, NFIL3, NHLRC2, NOLC1, PPIB, PPID, PTPN13, STAMBP, TBC1D1, TM4SF1, VCP, XBP1, XK
